# Verteporfin_COLO 205

Organism: Homo sapiens
Source: Harmonizome dataset Tahoe Therapeutics Tahoe 100M Perturbation Atlas
Set type: drug perturbation
Association: gene-drug perturbation associations by differential expression of gene following drug perturbation
Measurement: gene expression by RNA-seq

Verteporfin perturbation in COLO 205 cell line (Tahoe Therapeutics)

Increased expression (100):
- CYP3A5 (cytochrome P450 family 3 subfamily A member 5)
- P4HB (prolyl 4-hydroxylase subunit beta)
- DNAJC15 (DnaJ heat shock protein family (Hsp40) member C15)
- INTS6 (integrator complex subunit 6)
- CCNL1 (cyclin L1)
- EGR1 (early growth response 1)
- SQSTM1 (sequestosome 1)
- HCN1 (hyperpolarization activated cyclic nucleotide gated potassium channel 1)
- VMP1 (vacuole membrane protein 1)
- PLSCR2 (phospholipid scramblase 2)
- PADI1 (peptidyl arginine deiminase 1)
- TNS4 (tensin 4)
- FOS (Fos proto-oncogene, AP-1 transcription factor subunit)
- BCLAF1 (BCL2 associated transcription factor 1)
- DUSP16 (dual specificity phosphatase 16)
- SMAD3 (SMAD family member 3)
- APLP2 (amyloid beta precursor like protein 2)
- SDC4 (syndecan 4)
- LMO7 (LIM domain 7)
- IGFBP3 (insulin like growth factor binding protein 3)
- ZSWIM6 (zinc finger SWIM-type containing 6)
- NPSR1 (neuropeptide S receptor 1)
- ZFP36L1 (ZFP36 like 1 zinc finger CCCH-type)
- PDLIM5 (PDZ and LIM domain 5)
- JUN (Jun proto-oncogene, AP-1 transcription factor subunit)
- GBE1 (1,4-alpha-glucan branching enzyme 1)
- PTPN12 (protein tyrosine phosphatase non-receptor type 12)
- POU2F2 (POU class 2 homeobox 2)
- MED4 (mediator complex subunit 4)
- PNN (pinin, desmosome associated protein)
- HNRNPC (heterogeneous nuclear ribonucleoprotein C)
- TM4SF19 (transmembrane 4 L six family member 19)
- RSRC2 (arginine and serine rich coiled-coil 2)
- NABP1 (nucleic acid binding protein 1)
- CHST11 (carbohydrate sulfotransferase 11)
- ATP1B1 (ATPase Na+/K+ transporting subunit beta 1)
- PPP1R15A (protein phosphatase 1 regulatory subunit 15A)
- CXCL8 (C-X-C motif chemokine ligand 8)
- CPNE4 (copine 4)
- NCEH1 (neutral cholesterol ester hydrolase 1)
- MCL1 (MCL1 apoptosis regulator, BCL2 family member)
- IER2 (immediate early response 2)
- BTG2 (BTG anti-proliferation factor 2)
- AREG (amphiregulin)
- PRSS22 (serine protease 22)
- CHD3 (chromodomain helicase DNA binding protein 3)
- PHLDA1 (pleckstrin homology like domain family A member 1)
- POF1B (POF1B actin binding protein)
- EIF3A (eukaryotic translation initiation factor 3 subunit A)
- SLC16A3 (solute carrier family 16 member 3)
- SYT1 (synaptotagmin 1)
- HMGCS1 (3-hydroxy-3-methylglutaryl-CoA synthase 1)
- SLC22A23 (solute carrier family 22 member 23)
- HIVEP2 (HIVEP zinc finger 2)
- MYH9 (myosin heavy chain 9)
- GPATCH2L (G-patch domain containing 2 like)
- SLK (STE20 like kinase)
- ARHGEF38 (Rho guanine nucleotide exchange factor 38)
- EIF4G1 (eukaryotic translation initiation factor 4 gamma 1)
- ZMIZ1 (zinc finger MIZ-type containing 1)
- SFPQ (splicing factor proline and glutamine rich)
- BIRC3 (baculoviral IAP repeat containing 3)
- GAREM1 (GRB2 associated regulator of MAPK1 subtype 1)
- RAB7A (RAB7A, member RAS oncogene family)
- TUT7 (terminal uridylyl transferase 7)
- CEMIP (cell migration inducing hyaluronidase 1)
- CCP110 (centriolar coiled-coil protein 110)
- RCOR1 (REST corepressor 1)
- SYNE2 (spectrin repeat containing nuclear envelope protein 2)
- DGKI (diacylglycerol kinase iota)
- MCTP1 (multiple C2 and transmembrane domain containing 1)
- CFAP44 (cilia and flagella associated protein 44)
- HOMER1 (homer scaffold protein 1)
- KYNU (kynureninase)
- VEGFA (vascular endothelial growth factor A)
- SKIL (SKI like proto-oncogene)
- RND3 (Rho family GTPase 3)
- UBAP2 (ubiquitin associated protein 2)
- TMF1 (TATA element modulatory factor 1)
- ITGB1 (integrin subunit beta 1)
- SEC16A (SEC16 homolog A, endoplasmic reticulum export factor)
- BTBD10 (BTB domain containing 10)
- TRA2B (transformer 2 beta homolog)
- SH3PXD2A (SH3 and PX domains 2A)
- EPHB3 (EPH receptor B3)
- HDGF (heparin binding growth factor)
- FOSL2 (FOS like 2, AP-1 transcription factor subunit)
- ATP2A2 (ATPase sarcoplasmic/endoplasmic reticulum Ca2+ transporting 2)
- DSCAML1 (DS cell adhesion molecule like 1)
- IRAK2 (interleukin 1 receptor associated kinase 2)
- NAV1 (neuron navigator 1)
- CAMK1D (calcium/calmodulin dependent protein kinase ID)
- EZR (ezrin)
- ATP13A3 (ATPase 13A3)
- ITPR2 (inositol 1,4,5-trisphosphate receptor type 2)
- ANP32E (acidic nuclear phosphoprotein 32 family member E)
- XDH (xanthine dehydrogenase)
- RAB5B (RAB5B, member RAS oncogene family)
- RBM4 (RNA binding motif protein 4)
- PPP1R12A (protein phosphatase 1 regulatory subunit 12A)

Decreased expression (100):
TPT1 GAPDH B2M BTBD9 LCN2 EPSTI1 AHI1 UBR2 HSPA5 RUNX1 IFI6 PARP4 GCLC MBNL2 PARP14 PAN3 ZBTB20 RPL35A HSP90B1 PKM P4HA1 FTL UBC RNF149 EIF1
XAF1 NF1 HLA-B TMSB10 FNDC3A PGK1 RPL34 ENO1 RPL19 SLC38A1 NPEPPS PABPC1 N4BP2L2 AHNAK LRCH1 H1-0 GFPT1 C6orf132 RNF213 NDRG1 PRKCA RPLP1 RPS6 PIBF1 MX2
RPL12 EPCAM AP3B1 ZMYM2 HLA-C PERP RABGAP1L RPL7L1 MATR3 KDM3A PTMA NT5C3A TXNIP ARFGEF2 SPATS2L RPL11 PTK2 PCCA S100A10 TMPRSS4 CTNND1 RPS8 PATJ ATXN1 ZMYND8
HLA-A B4GALT5 LOC112694756 GPRC5A MSI2 SLC12A2 MYO1E RPS24 RPS19 SAMD12 RPL23 ARID4B EPS8 PLA2G2A MAP7 KMT2C RPL26 ERRFI1 WSB1 FOXP1 TRIO RPS23 XPO1 TTC3 DLG1
